diphenylpyraline-4765
Homo sapiens, Harmonizome dataset CMAP Signatures of Differentially Expressed Genes for Small Molecules

Set type: small molecule perturbation
Association: gene-small molecule associations by differential expression of gene following small molecule perturbation
Measurement: gene expression by microarray

Increased expression (99):
ADAM8, ADGRB1, ADGRE1, AKT3, AQP3, ART1, ATP2B4, BAZ2A, CALB2, CALCR, CAMKK2, CAPN10, CASP10, CASP2, CD209, CD48, CDK19, CEMP1, COL1A1, COPZ2, CTNNA1, DAGLA, DPF1, DXO, ELAVL3,
FGD1, GFI1, GGT1, GLB1L, GPR176, GRB10, GRM7, HBP1, HDC, HECW1, HS3ST3A1, IFT27, IGF1R, KCNK10, KLF2, KLRG1, KRAS, LAMC2, LYL1, MADCAM1, MALL, MAOB, MARK4, MBD2, MCAM,
MLN, MST1L, MTMR8, NAALAD2, NECAB2, NIPSNAP3B, NOD1, NRF1, OMD, OR1D2, OXCT2, PCDH11Y, PFKFB2, PHOX2B, POM121L9P, PPP1R37, PRDM1, PSCA, PTGER2, RAB6A, RNF125, RUSC2, SCAPER, SCN10A, SDC2,
SENP7, SERHL2, SERPINB9, SGCD, SIT1, SLC17A7, SNRK, SPARC, SRGAP3, SSX3, SULT1E1, SVEP1, SYT5, TCF12, TCP11L1, THOC5, TK2, TNXB, TPM2, TRIM49, UNC5B, ZFAND5, ZFTRAF1, ZNF484

Decreased expression (98):
ABCC2 ACTL8 AGMAT AP4M1 ARHGDIB ATAD5 CBL CD8A CDC42EP1 CEL CLBA1 CLSTN2 CNGB3 CNR2 CORT CYP4F11 DFFB DMTN DNAJA4 DOCK4 DYM ELP6 ELSPBP1 EMSY ERN2
ERO1B FADS2 FAM120C FGF23 FGL1 GADD45G GCNT2 GLRA1 GNA14 GPC3 GRAMD1C GUCY1A2 H2BC17 H3C11 HCG4 HIRA HTR1E IFI27 IL22 KCNMB1 KCTD17 KDM5C KLHL21 LHX6 LIG4
LINC01587 LINC03124 MCTP1 MEFV MMRN2 MYLK NIPAL2 NLRX1 NNAT NOL12 OLFML2A PCDHA9 PDE12 PEX26 PHEX PLA2G1B PLAT PLD2 PLEKHO2 PPP1R9A PRSS53 RAB36 RAI2 RFNG RGL1
RHOBTB2 RPL23AP53 S100A9 SCGB2A2 SELL SEMA4A SERPINA5 SIX1 SKI SLC9A5 SMR3A SNTA1 STAG3L1 STEAP1 STON1 TIGD6 TMEM120B TMEM38B TNFRSF11A TRMT2A VPS9D1 ZFHX4 ZNF423
